# ELOC

Organism: Homo sapiens
Source: CM4AI KOLF21J CRISPRi Gene Perturbation Atlas, Harmonizome

Up-regulated genes (187):
WFDC10A, COL6A5, EXOSC10, ASCL1, TNFRSF9, SLC39A14, LYZL6, MBD3L3, GJD3, SST, TFRC, KCNA1, KTN1, BHLHE41, PPP1R14D, SRSF12, GNG5B, KLHL6, SMAD9, FAM135B, GATA2, CGB2, P2RX2, MSANTD5, H2AP,
GABRQ, C10orf53, FCRL1, SORL1, MOXD1, MOS, OR52B2, POU6F1, ADAMTS13, ADAM2, GP5, IL25, CX3CL1, OR52E6, CAMK2A, CFHR3, TMEM178B, CCR8, ATP10B, MED13, GOLGA8T, TTC9B, CYP2W1, JCHAIN, HBA2,
HRCT1, GNAT3, AP2A1, TSPAN9, POU2F3, DMRTB1, CLEC19A, SPMAP2L, FMOD, MB, MAGEC3, TAF1L, PCDH17, ANKRD20A1, ITGAX, USP48, FCN1, SPACA5, MIDEAS, OR52H1, MGA, PLEK2, ARMCX5-GPRASP2, CD300LB, OR3A3,
RFPL2, PTGIR, CHAT, LRRC28, OR51A7, LTA, SNX30, CACNG3, TAGAP, CABP5, H2AC1, SULT1E1, DORIP1, SP7, ZNF770, BNIP3, FAM180B, PLA2G4D, ZNF560, MAB21L1, ACTR3C, ZNF680, GSG1L2, POTEE, SPMIP1,
PRKRIP1, EDDM3B, CLEC18A, CALHM3, POU2AF2, TMCO2, HMX3, HOPX, TBPL2, INHBB, SOD3, BOLA2, TBC1D3B, ASB11, SDR16C5, DNLZ, SLC7A4, SERPINB13, CLEC17A, OTC, PAGE2B, MPL, AVPR2, ALX4, CABS1,
KRT27, NCAPG2, SLC22A25, APLN, WDR26, PTBP3, PLIN1, CTAGE4, PSG8, CCNI2, C11orf97, ADGRF4, KLHL24, PRR32, TAS2R41, ZDHHC21, KBTBD3, FAIM, RRAGD, ANXA13, AZGP1, TRDN, STYXL2, B3GNT6, CTRB2,
CIROP, FBXO47, ODF1, INTS9, CLCA4, PRR20G, CCL5, PLAC8, ATP5MGL, GRAP, GLRA3, COLQ, PRKG2, CXCL16, CD5L, FGL2, RDH13, SLC6A11, OTOP1, TARM1, PSG9, CMTM5, TAS2R13, WFDC6, SP5,
ASPNAT, SPAAR, OR14J1, SHISA3, SELP, MUCL1, DDX18, PDC, LPO, PFKFB4, SLC26A9, ARSH
